BRD-K40266835
Homo sapiens, Harmonizome dataset LINCS L1000 CMAP Chemical Perturbation Consensus Signatures

Set type: small molecule perturbation
Association: gene-small molecule associations by differential expression of gene following small molecule perturbation
Measurement: gene expression by L1000 assay

Increased expression (238):
NOX4, SRRD, EPCIP, MGAT4A, MAPK10, ADORA3, ZCCHC2, NUDT7, KCNJ16, IL1RAP, TNFRSF11A, AMD1, SH3BGRL, CPVL, BLM, EFR3A, TREM2, G3BP2, PRKCA, ATG16L1, ATP1B2, RPL23AP7, SYNCRIP, NBEA, ABCB7,
SOCS6, ACP6, INPP5K, SPRING1, TCP10L, SLCO1C1, PARP8, GRIA4, ODAM, M6PR, SPATA6, MIR9-1HG, DSCR4, GABRB1, PUM2, TXN2, TXLNG, SLC16A10, PIN4, FGD6, GNA12, RITA1, SMURF2, SCAF4, PMFBP1,
TPCN1, PGK1, KCNIP1, MATCAP2, KRTAP5-9, CD86, SOBP, CSF1R, ZNF292, NR2F1, PPARGC1A, TEX15, C1orf21, CROT, GFAP, CPE, MAP4K3, FAM120C, TGFA, ETF1, EFHD2, CNGA3, CRCP, KARS1, FCGBP,
FABP7, PKDREJ, RPS28, ALK, SAMD4A, DNM1L, LGALS3, NPY, TERF2, MAPK1, EOLA2, SLC4A4, EIF1AX, SMS, UQCR10, LINC02249, HCRTR2, CLCN4, CREBL2, ZFX, ACOX3, ASTN1, NOVA1, CAMP, IDH1,
LMOD1, EOLA1, SHROOM2, NR2E1, MTMR9, BRINP1, NR3C2, ACSBG1, SLC25A12, PLEKHB2, HIF1A, DDO, ADAP2, IPPK, OAZ3, CSNK1D, KCTD3, IGBP1, GRK4, PHLPP2, PREPL, PTEN, ITPR1, PDK4, KPNA5,
SLC1A1, TAAR3P, ADAM22, ZCCHC4, ARSF, ZNF93, PHKA1, BAG5, LYZL6, PSMG1, CTSW, GPRASP1, ADGRL3, CCNT1, NLGN3, DGKI, EMC8, MYL1, COQ7, ARMCX4, PPM1E, USP18, C1orf54, IKBKE, NAA40,
THSD7A, POLE, SCLY, DIO2, RNGTT, POU3F2, MSR1, TRADD, ZC2HC1C, SLC23A2, ALOX5AP, AKAP3, SNTB2, ZBTB24, BCL7A, PRKRIP1, CATSPERB, TNFSF13, PIERCE1, SEC31B, LDLRAD4, PDE8B, BMP2, BLVRB, YTHDF1,
SYNJ2BP, PRKACG, KAT2B, ZFP30, CREBZF, WWOX, LONRF3, TRPC1, KPNA1, MAGEB2, TFB1M, DDIT3, SELPLG, RCOR3, LTF, BCO1, CCDC6, MT3, GPR85, ADAMTS12, TAS2R10, TARP, FPR3, DCAF13, SLC25A36,
SNTA1, BRINP2, HOXD13, CTNND2, CSTF2, BTBD1, SWAP70, KYNU, PPY, OXTR, SLC45A2, GCNT2, MTMR14, SOAT1, FAR2, PDK3, GAP43, REPS1, KCTD9, WAS, BEGAIN, DAAM1, CEP350, TAF4, ARHGAP12,
UBE2E1, STAT1, IFIT5, SLC37A4, IPO13, PDGFRL, RPL23AP32, KIF4A, ANKRD49, CCL5, APBA2, USP9X, TMEM135

Decreased expression (245):
RBM6 MEST LAX1 CYP2D7 SLAMF7 SERPING1 FUT1 NUCB2 ERBB3 PHACTR4 PRPF31 RBM5 PHF24 EML2 CR1 CTCF CLASRP TRO BAAT CCS IRF4 GANAB PSMC3 C2 TSC22D1
RASIP1 SERPINA10 ATG3 HSP90AB1 F9 POU2AF1 LMNB1 SIGMAR1 CTSF CD248 FETUB PSMD5 CALCA MAL CFHR5 KLC2 C8B HMGCL RPL3 ADGRA2 NRG1 TCP11L1 BHMT2 GTF2H4 MXD1
MRPL16 EPS8L2 SLC22A7 VGLL3 CD19 BCL2L10 CPN2 SRSF4 FNBP4 PCSK6 RFX3 ITIH1 GYS2 PGGHG SEC62 SELL TSEN34 PTK7 F11 RRBP1 SP140 NID1 P3H3 GP6 MAST1
PCK2 PON1 SNAI2 PIM2 IGFBP2 ANGPTL8 NDST1 FCRL2 GDF10 TES CBS C11orf24 H2BC9 SKAP1 C14orf93 STMN3 RPS20 COG4 CDK5RAP2 PPID VTN OGFOD3 SHMT2 FKBP2 AGXT
LMAN2 RBM4 F7 SLC26A6 ATP8A2 DSG3 SLC22A1 C8A ADCY3 GADD45A PDYN MMP14 ABCF1 HAO1 AVEN TNNT1 SERPINH1 ZC3H13 TMEM176A STK17B SLC35B1 TMEM176B CFHR4 DDAH2 NSD1
C4BPA HEPH FXYD3 IQSEC3 MMP19 GABPB1 STAMBPL1 SYT13 GSTA1 CALR ALPL SETDB1 MRPS31 PCYT1A APCS CBX1 DYSF PTGIR SRRM2 PRKACA BRD7 SERPINA6 MAP9 IL23A MANF
SERPIND1 POFUT1 MZB1 SLC38A4 MASP2 IVNS1ABP PRRG3 CES1 DAPP1 TFAP2A SEMA3B CYTH3 HCG9 SHISAL1 CD226 HYAL1 SLPI F12 UBE2S RING1 SAGE1 FEZ1 KLF6 ARTN SDC1
IL2 CTSD PRR15L SNED1 CETN3 WT1-AS STX11 DLX5 NOTCH1 UXT MAP3K12 CTC1 SCGB2A1 OXT PKLR APOBEC3F CHPF PAOX CCDC40 UPB1 PRSS12 PKD2L2 TTPAL RPL35 F2
COL16A1 ACTB SPCS3 LAPTM4B RARG CBARP LIMS3 UBE2V1 KLKB1 ARL4D STAT2 C8G THOC1 TXLNA EGFL6 TTC17 GSDMD DMC1 OTC APOF BMS1 ELL RAB2A CYP2E1 ZNF460
CSTPP1 AANAT THAP9-AS1 KLK8 SERPINC1 WWC2 ERF HSD17B1 SFTPD EIF4A2 ANGPTL3 IGFBP4 KCNK15 FKRP HNRNPH3 LUC7L GLS2 GOLGA2 PDAP1 OTOF
